Gene set: Erlotinib_HepG2/C3A
Species: Homo sapiens
Database: Harmonizome dataset Tahoe Therapeutics Tahoe 100M Perturbation Atlas
Description: Erlotinib perturbation in HepG2/C3A cell line (Tahoe Therapeutics)
Set type: drug perturbation
Association: gene-drug perturbation associations by differential expression of gene following drug perturbation
Measurement: gene expression by RNA-seq

Increased expression (100):
- AKAP12 (A-kinase anchoring protein 12)
- DSPP (dentin sialophosphoprotein)
- TRIM26 (tripartite motif containing 26)
- HSP90AB1 (heat shock protein 90 alpha family class B member 1)
- PLCB1 (phospholipase C beta 1)
- ITGA2 (integrin subunit alpha 2)
- EHBP1 (EH domain binding protein 1)
- EIF3A (eukaryotic translation initiation factor 3 subunit A)
- HSPD1 (heat shock protein family D (Hsp60) member 1)
- SERINC1 (serine incorporator 1)
- SPTBN1 (spectrin beta, non-erythrocytic 1)
- RPS12 (ribosomal protein S12)
- RPL11 (ribosomal protein L11)
- MAML2 (mastermind like transcriptional coactivator 2)
- RAI14 (retinoic acid induced 14)
- MALRD1 (MAM and LDL receptor class A domain containing 1)
- ARHGAP9 (Rho GTPase activating protein 9)
- NRIP1 (nuclear receptor interacting protein 1)
- PLXDC2 (plexin domain containing 2)
- VMP1 (vacuole membrane protein 1)
- MTSS1 (MTSS I-BAR domain containing 1)
- KIF5B (kinesin family member 5B)
- HNRNPU (heterogeneous nuclear ribonucleoprotein U)
- DSTN (destrin, actin depolymerizing factor)
- RERE (arginine-glutamic acid dipeptide repeats)
- SET (SET nuclear proto-oncogene)
- APLP2 (amyloid beta precursor like protein 2)
- EEF1B2 (eukaryotic translation elongation factor 1 beta 2)
- RPS17 (ribosomal protein S17)
- RPL26 (ribosomal protein L26)
- GBE1 (1,4-alpha-glucan branching enzyme 1)
- AHR (aryl hydrocarbon receptor)
- MAGI2 (membrane associated guanylate kinase, WW and PDZ domain containing 2)
- BZW1 (basic leucine zipper and W2 domains 1)
- LRMDA (leucine rich melanocyte differentiation associated)
- UGDH (UDP-glucose 6-dehydrogenase)
- RSL1D1 (ribosomal L1 domain containing 1)
- ENKUR (enkurin, TRPC channel interacting protein)
- HS2ST1 (heparan sulfate 2-O-sulfotransferase 1)
- UACA (uveal autoantigen with coiled-coil domains and ankyrin repeats)
- HNRNPM (heterogeneous nuclear ribonucleoprotein M)
- CNKSR3 (CNKSR family member 3)
- GOLGB1 (golgin B1)
- STAT1 (signal transducer and activator of transcription 1)
- EPAS1 (endothelial PAS domain protein 1)
- TBL1XR1 (TBL1X/Y related 1)
- MYO1E (myosin IE)
- OSBPL8 (oxysterol binding protein like 8)
- PTPRN2 (protein tyrosine phosphatase receptor type N2)
- VCL (vinculin)
- CRY1 (cryptochrome circadian regulator 1)
- TNFAIP3 (TNF alpha induced protein 3)
- FAM107B (family with sequence similarity 107 member B)
- SELENOP (selenoprotein P)
- IFRD1 (interferon related developmental regulator 1)
- ITSN2 (intersectin 2)
- LMCD1 (LIM and cysteine rich domains 1)
- SPIRE1 (spire type actin nucleation factor 1)
- RC3H1 (ring finger and CCCH-type domains 1)
- RB1CC1 (RB1 inducible coiled-coil 1)
- FOS (Fos proto-oncogene, AP-1 transcription factor subunit)
- PHF3 (PHD finger protein 3)
- PAWR (pro-apoptotic WT1 regulator)
- RPL37A (ribosomal protein L37a)
- SKI (SKI proto-oncogene)
- ABCB1 (ATP binding cassette subfamily B member 1)
- NAP1L1 (nucleosome assembly protein 1 like 1)
- UTRN (utrophin)
- HIPK2 (homeodomain interacting protein kinase 2)
- SESTD1 (SEC14 and spectrin domain containing 1)
- PLAC8 (placenta associated 8)
- SORL1 (sortilin related receptor 1)
- SMAD3 (SMAD family member 3)
- MYO6 (myosin VI)
- MORF4L2 (mortality factor 4 like 2)
- SLC20A1 (solute carrier family 20 member 1)
- VPS37A (VPS37A subunit of ESCRT-I)
- NKD1 (NKD inhibitor of Wnt signaling pathway 1)
- RBBP6 (RB binding protein 6, ubiquitin ligase)
- TBC1D22A (TBC1 domain family member 22A)
- ELOF1 (elongation factor 1)
- RAPGEF5 (Rap guanine nucleotide exchange factor 5)
- HADHA (hydroxyacyl-CoA dehydrogenase trifunctional multienzyme complex subunit alpha)
- ANKRD11 (ankyrin repeat domain 11)
- DDAH1 (dimethylarginine dimethylaminohydrolase 1)
- SEPTIN9 (septin 9)
- SERPINB9 (serpin family B member 9)
- SPSB1 (splA/ryanodine receptor domain and SOCS box containing 1)
- TXNRD1 (thioredoxin reductase 1)
- ASXL1 (ASXL transcriptional regulator 1)
- PITPNC1 (phosphatidylinositol transfer protein cytoplasmic 1)
- MAP4K4 (mitogen-activated protein kinase kinase kinase kinase 4)
- XRN2 (5'-3' exoribonuclease 2)
- SOX5 (SRY-box transcription factor 5)
- HNRNPDL (heterogeneous nuclear ribonucleoprotein D like)
- TNS3 (tensin 3)
- MBD5 (methyl-CpG binding domain protein 5)
- NFE2L1 (NFE2 like bZIP transcription factor 1)
- FKTN (fukutin)
- LRRTM4 (leucine rich repeat transmembrane neuronal 4)

Decreased expression (100):
IGF2, SERPINA1, MT2A, SERPINE1, C3, TIMP1, GAPDH, FN1, SERPINA3, PABPC1, HSP90B1, APOB, FTL, TPT1, A2M, ENO1, NDRG1, APOA2, ROBO1, AHSG, P4HA1, ERO1A, WDR45B, SDC4, P4HB,
ELL2, PDIA3, PGK1, PTTG1IP, TMSB10, LOC112694756, GOLGA4, PLIN2, PKM, PARD3, RPL32, ERRFI1, HELZ, PEG3, KCMF1, CALR, RPLP0, FAM162A, PCBP2, TRAM1, GLG1, DDIT4, UBR5, RPS5, ADAM9,
WSB1, BRD4, HMGA1, MYO1B, PTMA, RREB1, S100A9, UBE2D2, TMEM123, EXT1, TAX1BP1, APOA1, CTSB, GNAS, TSC22D2, PNRC1, CCNL1, SETD5, FBF1, WDFY2, RDX, CYB5R3, SCD, KPNB1, MT1X,
HNRNPA1, TM4SF1, ARHGAP12, MARCKS, LMAN1, PLOD2, RPL8, STAU1, SFTPA2, VEZT, CNOT1, FBXO42, ZMYND8, DOCK4, NPEPPS, UBA6, KIF21A, UGP2, RBPJ, MAP4K3, RPL35A, XPO1, PIK3C2A, ABAT, RPS13
